# CRCGN010_HEPG2_24H:E21

Organism: Homo sapiens
Source: Harmonizome dataset Carcinogenome Chemical Perturbation Carcinogenicity Signatures
Set type: small molecule perturbation
Association: gene-small molecule perturbation associations by differential expression of gene following small molecule perturbation
Measurement: gene expression by L1000 assay

n-nitrosopiperidine 9.95 um perturbation at 24 h in HEPG2 (Carcinogenome)

Increased expression (33):
CXCL2, NOTCH1, LCN2, ABCC5, MAP7, PLSCR1, CHN1, KCNK1, MLLT11, CARMIL1, CASP10, PTK2, AMDHD2, COPS7A, UBQLN2, MAST2, GADD45A, IKZF1, NOSIP, TEX10, CD40, BPHL, PIH1D1, CEMIP2, NMRK1,
STK10, MCUR1, RAB21, DIPK1A, EDN1, TRIM13, WIPI1, RFNG

Decreased expression (27):
IARS2, TARBP1, DNM1L, DNAJA3, OXA1L, TLCD3A, CAB39, UGDH, HMGCS1, MAP4K4, ATP6V1D, CDC20, LDHD, KDM3A, VDAC1, CCNB2, TXNRD1, NRIP1, FGFR4, HYOU1, PRPF4, FBXL12, TMEM33, BCAS3, SPAG4,
WDR7, YARS2
